Organism: Homo sapiens
Source: Enrichr library L1000 Kinase and GPCR Perturbations
Set type: genes differentially expressed after knockdown, knockout, mutation or overexpression of the named gene
Resource: https://clue.io/

Up-regulated or higher (300):
A4GALT, A4GNT, ABHD4, ACKR4, ACTL8, ACTR6, ACVR1B, ADAM29, ADAM30, ADCY10, ADCY9, ADM2, ALOX12P2, ANGPT2, ANKRD53, APOBEC2, APOL5, ARCN1, ARHGEF12, ARHGEF4, ARL14, ASCL3, ASMTL, ATRNL1, ATXN3,
AVPR1A, AVPR2, BAIAP3, BCL2L11, BLTP1, BMP10, BPESC1, C11orf58, C17orf75, CAPN10, CCDC81, CCT8L2, CD93, CDC73, CDKN2A-AS1, CEACAM3, CEBPZ, CFAP46, CFAP68, CHD2, CHD4, CHRNE, CILK1, CMKLR1, COBL,
COL19A1, COL8A1, CPT2, CSH1, CSH2, CSHL1, CST5, CTNS, CYP11B1, DAPK3, DENND6B, DFFA, DGCR6L, DGKG, DGKQ, DIAPH3, DLGAP2, DNAH3, DNAJC4, DOK3, DPAGT1, DRC11, DRD2, DRD3, DSCR4,
DSPP, EDA, EFNA2, EML2, ENTPD3, EPHA1, ERCC4, EXOSC5, FCGR1A, FFAR3, FKBPL, FLAD1, FLRT1, FNDC11, FOXH1, FUT5, GABRA4, GABRB1, GARNL3, GCKR, GHRHR, GJA9, GNB3, GOLGA8G, GP5,
GPR173, GPR3, GRIA4, GRID2, GRIK3, GRIN2D, GRIP1, GRK5, GRM3, GUCY2D, H3C1, H3C12, H4C1, H4C4, HCG4B, HECW1, HES1, HIF1A, HNRNPA3P1, HOXB8, HR44, HRH4, HSD11B1, HSDL2, HTR4,
HTR7, ICOSLG, IFNB1, IGHG1, IGLV6-57, IL36R, INE1, INSIG2, INSRR, IQCH, JAKMIP2, KCNA1, KCNC1, KCNH4, KCNJ10, KCNJ14, KCNJ5, KCNQ1DN, KCTD15, KIAA0509, KIAA1661, KIR2DS1, KIR2DS3, KRTAP5-9, LCOR,
LINC00588, LINC00652, LMO7, LOC100130354, LOC100131825, LOC220077, LOC729164, LRRC40, LRRC41, MAGOH2P, MAML3, MAP3K20, MAX, MBD1, MGC13053, MGRN1, MICOS10P1, MID2, MINDY2, MKNK1, MLN, MOS, MRPL39, MRPL58, MTMR10,
MTNR1B, MYO7B, NCKIPSD, NCR2, NEUROG3, NGDN, NGRN, NME6, NOSIP, NOVA2, NPAP1, NPFFR1, NPHP1, NR5A1, NR5A2, NR6A1, NXPH4, OPRD1, OPRL1, OR10J1, OR2C1, OR2J3, OR2W1, OR6A2, OR7A10,
OR7C1, P2RY4, PACS1, PARVA, PAX1, PAX4, PCDH11X, PCDHA6, PCDHB8, PF4V1, PHIP, PITPNM3, PIWIL2, PLA2R1, PLVAP, POU3F4, PPP2R3B, PRDM5, PRO2964, PRODH, PRRG3, PSG3, PSMF1, PSORS1C1, PTCD3,
PTGDR2, PTPRB, PTS, PTTG2, PURA, PVT1, QTMAN, RAB40A, RAD23A, RASGRF1, REST, RGR, RHO, RHPN1-AS1, RING1, RNF185, RPL7, RPS28, RPS6, RUNX2, SARDH, SDHD, SEMA6A, SIRPA, SLC11A1,
SLC24A2, SLC27A6, SLC28A2, SLC2A6, SLC4A3, SLC7A10, SMAD5-AS1, SMIM2, SORL1, SPTB, SPTBN5, SSH3, STAU1, SYT12, TAAR2, TACR1, TAF13, TBX1, TBX5, TEX12, TEX13B, TEX41, THPO, TM6SF1, TMEM94,
TMSB4Y, TRA2A, TRADD, TRBC2, TRPC2, TRPC3, TRPM6, TSHZ2, TSKS, TULP2, UBR2, UEVLD, ULK4, USP53, UST, VAV2, VENTX, VENTXP1, VPS45, XCR1, ZMYND11, ZNF221, ZNF549, ZNF701, ZNF816

Down-regulated or lower (300):
IRF3, IL3, ARF1, MCM3AP, YJU2, TARBP1, IRAK1, ADH6, TUBA1C, PMM2, RBM6, DDB1, MED23, PANK4, TUBA1B, YEATS2, SEMA3D, TTLL3, OAZ1, ATP12A, SAP30, TBL1X, SCNN1D, SUPT7L, USP32,
ELF1, AHSA1, EYA3, NIN, E2F2, ALKBH4, ZNF212, EFHD2, TUBB, FKRP, DPM1, PSMB5, ATG2B, EXOG, NSUN7, SHC1, MAGT1, CLSTN1, TSEN34, QTRT2, GABRR1, LOC100507164, ERG28, CIAO3, PDCD6,
DLG1, MOGS, CCNF, TYW1, CD40LG, KIF13B, AMBRA1, SLC37A4, DPH2, FNBP1, CNBP, BORCS6, RNPEPL1, SMARCC2, HOXC10, ATMIN, GABRG3, TAF4, F10, INTS13, MED15, TRMT5, HELZ, COPB2, C1orf105,
AAK1, CITED1, ZDHHC24, EMD, ZNF280A, FMR1, PNPLA6, ZNF41, SMAGP, RAB3A, RTN2, TMEM186, OLFML3, CNIH3, NDUFAF3, LRP10, TEX11, ZNF3, P3H4, IGH, PLA2G4A, EML4, NUP98, RMND5A, NDUFS1,
ABCB9, TAPBPL, RAB3D, CLASP2, SRRM1, NISCH, UXS1, FZR1, MALT1, SMARCC1, KDM4A, MAP3K14, FASN, ATXN2L, ZIC4, SPTBN4, KIF2C, VPS54, ZNF692, DTX2, XAB2, CBLC, RHBDD3, SPTBN2, CRLF3,
ERCC6L, NUP188, KPNA3, ARPC1B, CS, SH3BGRL3, GPBP1L1, TCERG1, CHEK2, AP1G2, DAG1, SRSF4, MARK4, CENPS, RPRD2, SGCE, PTPN3, ZDHHC7, ADGRV1, AKIRIN1, MMP16, INPPL1, YBX1, PLEKHA5, CNNM3,
SMG5, TUBGCP3, PSMB8, PIK3R4, GNAS, YTHDC2, SPRY1, GLYR1, ATF7IP, CD5L, AURKB, SKP1, HECTD3, FMNL1, UNC5C, MFSD12, SPG7, PDE3A, HSF2, STX12, TMED9, LRP5L, PSRC1, RPH3AL, ZSCAN5A,
ZNF43, PRC1, PLEKHM1, TMEM156, CELSR3, SLCO1B3, ARIH2, CD46, FABP2, QDPR, ZNF512B, ROPN1B, SLC38A2, RNLS, PAPOLG, TKFC, SLC7A7, MBNL1, KHDRBS1, GALNT1, CLSTN3, CCNJ, VHL, CRYGD, SPHK2,
CCDC85B, ADAMTS3, DCP1A, NRF1, PHTF2, EPHA5, PDGFRA, DOLPP1, GRAP2, ATP5PO, DMAC2L, RANBP10, MIA2, NKX6-1, PLD1, RHEB, EGLN1, MCAT, LPCAT3, SEMA6D, DPPA4, DGUOK, S100PBP, INTS5, TRDMT1,
ZNF638, TMF1, MLF2, PDE4A, MIF, TIMM17A, MLNR, OS9, DNAJB12, COPG2IT1, HRC, MCM7, ELOA, RRH, MOCS2, SLC2A4RG, APOL2, RPL37, TMEM185B, GGA3, GIT1, PSMC5, LPAR6, BMS1, CEP85,
MFN1, GOLGA2P5, HLA-DRB6, PDPR, C14orf93, SPATA31C2, ERCC3, ISG15, MKI67, AFF2, BFSP1, BRMS1, EXOSC2, HAUS4, ATP2C1, PRL, SLC35A5, ETNK2, SSNA1, ZNF484, DESI2, KCNS3, FLT3LG, SNAPC5, ALDOAP2,
RNPS1, TRPM8, GTF3C1, RTN4, SREBF2, ACTMAP, CNOT1, PLA2G4C, TUFM, SF3B3, POLR2J4, SCCPDH, ITGA10, IL27RA, TFDP1, LPCAT4, DNM1, OR2B6, RPN1, TBC1D10B, GOLGA8B, SCFD1, ZBED4, PUS1, B4GALT6

Set: PDK1 knockdown 96h A375
